Gene list: Perindopril
Species: Homo sapiens
Database: Enrichr library LINCS L1000 Chem Pert Consensus Sigs
Set type: genes differentially expressed after treatment with a drug or compound
Resource: https://maayanlab.cloud/sigcom-lincs/#/Download

Up-regulated or higher (242):
ABCF1, ACTB, ACTN1, ACTN4, ACTR2, ADAM10, ADAMTS3, ADD1, ADGRE5, ADGRF5, ADGRL2, ADGRL4, AIM2, APOBEC3A, ARF3, ASPM, AUTS2, AXIN1, AZGP1, BANK1, BCHE, BEX1, BHMT2, BNC2, C1R,
CAVIN3, CCL19, CCN1, CD19, CD200, CD320, CD40, CD81, CEACAM1, CENPE, CENPF, CGA, CHAC1, CHI3L2, CITED2, CKB, CMTR1, CNN3, COG5, COL15A1, COL4A1, COXFA4L2, CREB1, CRISP3, CSRP2,
CST7, CUX1, CXCL1, CXCL10, CXCL11, CXCL12, CXCL13, CXCL6, CXCL9, CYB5A, DDX60, DEPP1, DLD, DLGAP5, DNM1L, DPYD, DUT, E2F2, EED, EFNB3, EIF3B, ELP1, ENPEP, ENPP2, ESPL1,
EXT1, FABP4, FABP5, FAM3C, FHL1, FIS1, FRMD4B, FSTL1, GALNT7, GBP1, GNAS, GNB2, GNG10, GRIA2, GSTA4, HHEX, HPGD, HSPB8, HSPG2, ID4, IFI16, IFI44, IFI44L, IFITM3, IGLL1,
INSM1, IRF8, IRX5, JMJD6, JUNB, KCNMB1, KCNS3, KCTD5, KIF11, KIF20A, KMO, LAMA4, LAMB1, LAP3, LAT2, LCP1, LIMA1, LMNB1, LMNB2, LPP, LUC7L3, LY6E, MAGEA11, MAOA, MAP7,
MCM3, MEOX1, MEOX2, MEX3D, MMP9, MPRIP, MS4A1, MX1, MXRA5, MYH9, MYLK, NAPA, NDST1, NELFB, NME4, NOX4, NPY, NUSAP1, P2RX5, P3H2, PACSIN3, PAFAH1B1, PAK4, PAX5, PCGF2,
PCLAF, PCOLCE2, PDAP1, PDZK1, PIN1, PITX1, PLCB4, PLEK, PLIN1, PLS3, PLVAP, PMM2, PPARG, PRC1, PRKAR2B, PRPF19, PRPF8, PRUNE2, PSMB8, PSMB9, PTGER4, PTTG1, PXDN, QPCT, QTRT1,
RAB38, RACGAP1, RAD23B, RADX, RAI14, RBM3, RFC2, RHCG, RND3, RNF128, RNF167, RPL10, RPS6KA1, RRM1, SCEL, SCYL3, SERPINB3, SERPINB4, SERPING1, SHOX2, SIX2, SLC16A7, SLC38A10, SLC6A8, SMARCA4,
SMC2, SMPDL3A, SNX7, SOCS2, SOD2, SORBS2, SOX11, SPEN, SPON2, SREBF1, STK26, SULT1C2, SUN2, SUPT16H, TACC3, TADA3, TARP, TBC1D4, TCEAL9, TDO2, TEAD3, TFPI2, TGM1, TGM2, TMEM109,
TMEM255A, TMPRSS11E, TNC, TNFRSF11B, TPM4, TRAFD1, TRIM14, TRIP6, TSPAN12, TSPAN13, USP18, VCAM1, WASF1, ZBED4, ZNF146, ZNF22, ZNF750

Down-regulated or lower (246):
ABCG2 ABHD3 ACVR1 ACYP2 ADD3 ADH5 AGT AHR AK4 AKR1C1 AKR1C2 AKR1C3 ALDH1A1 ALDOC ANXA1 ANXA5 AOC1 AQP3 AREG ASAP2 ASRGL1 ATP1A2 ATP1B3 ATP2B1 ATP6V1C1
ATP6V1H AZIN1 BAMBI BBX BCAS1 BCAS2 BIK BIRC2 BTG2 BTG3 C4BPA CA4 CAPN2 CARMIL1 CAST CCK CCNH CD163 CD55 CD9 CDH1 CDKN1A CGRRF1 CH25H CHPT1
CHST15 CHST2 CLDN10 CLIC5 CLU CNIH1 COL9A3 CPA3 CPOX CPS1 CPT1A CRISPLD2 CSGALNACT1 CSRP1 CXCL14 CYBA CYBRD1 CYP4B1 DDIT4 DKK1 DNAJB9 DNAJC6 DNMBP DOK5 DSP
DUSP6 EEF1D EIF1AY EIF5 EIF5A ENOPH1 EPCAM ERGIC3 ERLIN2 EVI2A EZR F2RL1 FABP1 FAM107A FCGBP FDX1 FNTA FTH1 FZD6 GADD45A GDF15 GGH GNAI1 GPM6B GPRC5A
GPRC5B GPX2 GPX7 GSTO1 HAT1 HERPUD1 HEXB HSPA13 HSPA2 IER5 IFI30 IL1R1 IL6ST ITGA6 ITIH2 ITM2A ITM2C ITPRID2 JCHAIN KLHL24 KRT20 KRT5 KRT81 L1TD1 LAMA2
LEFTY1 LEPROT LGALS3 LRRC17 LYRM1 MAFB MAGED2 MAP1LC3B MFAP3L MICAL2 MT1E MT1F MT1G MT1H MT1HL1 MT1M MT1X MT2A MTDH MTERF3 MYBPC1 MYH10 MZB1 NAT1 NEBL
NTRK2 NUDT9 OLFM4 OXA1L PADI2 PAQR3 PCK2 PEG3 PELI1 PEX2 PHLDA1 PID1 PIGP PIP5K1B PKP4 PLLP PLPBP PMAIP1 PPIF PRKCQ PRNP PSAT1 PTDSS1 RAB21 RAB40B
RGCC RGS1 RGS10 RNASE1 RPS4Y1 SAR1B SAT1 SCGB1A1 SCUBE2 SDC1 SDC2 SEL1L SERINC5 SERPINA1 SERPINA3 SGK1 SHTN1 SIK1 SIRT3 SLC25A12 SLC26A2 SLC30A1 SLC38A2 SLC39A8 SLC7A11
SMOX SORL1 SOX9 SPARCL1 SPATS2L SPOCK2 SPON1 SPP1 SQSTM1 SRGN ST6GAL1 STEAP1 STT3A SYBU SYNDIG1 SYT1 TAF12 TF TGFBR2 THBS1 TIPARP TLK1 TMT1A TNNC1 TP53I3
TPD52 TPP1 TPSAB1 TSC22D3 TSPAN8 TXNL1 UBE2E3 UFM1 UGDH UGT2B17 USP7 VSNL1 WBP1L XBP1 XPNPEP1 YWHAZ ZFP36L2 ZG16 ZMAT3 ZNF423 ZNF586
